Piroxicam_SW 1088
Homo sapiens, Harmonizome dataset Tahoe Therapeutics Tahoe 100M Perturbation Atlas

Piroxicam perturbation in SW 1088 cell line (Tahoe Therapeutics)

Set type: drug perturbation
Association: gene-drug perturbation associations by differential expression of gene following drug perturbation
Measurement: gene expression by RNA-seq

Increased expression (100):
- VEGFA (vascular endothelial growth factor A)
- COL6A3 (collagen type VI alpha 3 chain)
- ITGA3 (integrin subunit alpha 3)
- HLA-B (major histocompatibility complex, class I, B)
- FTH1 (ferritin heavy chain 1)
- P4HA2 (prolyl 4-hydroxylase subunit alpha 2)
- BHLHE40 (basic helix-loop-helix family member e40)
- TENT5A (terminal nucleotidyltransferase 5A)
- NDRG1 (N-myc downstream regulated 1)
- IGF2 (insulin like growth factor 2)
- FAM13A (family with sequence similarity 13 member A)
- COL1A1 (collagen type I alpha 1 chain)
- FTL (ferritin light chain)
- ITGA5 (integrin subunit alpha 5)
- MT1X (metallothionein 1X)
- SFTPA2 (surfactant protein A2)
- TMSB10 (thymosin beta 10)
- COL5A1 (collagen type V alpha 1 chain)
- MYH9 (myosin heavy chain 9)
- TMEM263 (transmembrane protein 263)
- ARRDC3 (arrestin domain containing 3)
- CD44 (CD44 molecule (IN blood group))
- ZNF292 (zinc finger protein 292)
- HILPDA (hypoxia inducible lipid droplet associated)
- BCAR1 (BCAR1 scaffold protein, Cas family member)
- LOXL2 (lysyl oxidase like 2)
- CNOT4 (CCR4-NOT transcription complex subunit 4)
- FLNA (filamin A)
- ATP13A3 (ATPase 13A3)
- PFKFB4 (6-phosphofructo-2-kinase/fructose-2,6-biphosphatase 4)
- UBE2C (ubiquitin conjugating enzyme E2 C)
- LGALS1 (galectin 1)
- SLC6A6 (solute carrier family 6 member 6)
- YTHDC1 (YTH N6-methyladenosine RNA binding protein C1)
- ZNF395 (zinc finger protein 395)
- PGK1 (phosphoglycerate kinase 1)
- WSB1 (WD repeat and SOCS box containing 1)
- BNIP3L (BCL2 interacting protein 3 like)
- KDM3A (lysine demethylase 3A)
- PTK2 (protein tyrosine kinase 2)
- GNAI3 (G protein subunit alpha i3)
- EEF2 (eukaryotic translation elongation factor 2)
- EIF4H (eukaryotic translation initiation factor 4H)
- PPDPF (pancreatic progenitor cell differentiation and proliferation factor)
- SMYD3 (SET and MYND domain containing 3)
- ANXA6 (annexin A6)
- RUNX1 (RUNX family transcription factor 1)
- ZMIZ1 (zinc finger MIZ-type containing 1)
- LDHA (lactate dehydrogenase A)
- SEC61G (SEC61 translocon subunit gamma)
- CTNNB1 (catenin beta 1)
- SF3B1 (splicing factor 3b subunit 1)
- RPS3 (ribosomal protein S3)
- GOLGB1 (golgin B1)
- UBE2B (ubiquitin conjugating enzyme E2 B)
- HOMER2 (homer scaffold protein 2)
- COL6A2 (collagen type VI alpha 2 chain)
- C1D (C1D nuclear receptor corepressor)
- SREBF2 (sterol regulatory element binding transcription factor 2)
- HECTD4 (HECT domain E3 ubiquitin protein ligase 4)
- ITPR3 (inositol 1,4,5-trisphosphate receptor type 3)
- GBE1 (1,4-alpha-glucan branching enzyme 1)
- CALCOCO2 (calcium binding and coiled-coil domain 2)
- SF3B2 (splicing factor 3b subunit 2)
- SET (SET nuclear proto-oncogene)
- C1S (complement C1s)
- RSAD2 (radical S-adenosyl methionine domain containing 2)
- CALM2 (calmodulin 2)
- TMED9 (transmembrane p24 trafficking protein 9)
- NCOA3 (nuclear receptor coactivator 3)
- RAB7A (RAB7A, member RAS oncogene family)
- CSNK1E (casein kinase 1 epsilon)
- MARCHF6 (membrane associated ring-CH-type finger 6)
- EEF1A1 (eukaryotic translation elongation factor 1 alpha 1)
- PJA2 (praja ring finger ubiquitin ligase 2)
- CTSB (cathepsin B)
- UGCG (UDP-glucose ceramide glucosyltransferase)
- ERRFI1 (ERBB receptor feedback inhibitor 1)
- LMNA (lamin A/C)
- PTMA (prothymosin alpha)
- PDIA6 (protein disulfide isomerase family A member 6)
- TMSB4X (thymosin beta 4 X-linked)
- NSFL1C (NSFL1 cofactor)
- SEC24C (SEC24 homolog C, COPII component)
- CD59 (CD59 molecule (CD59 blood group))
- IFRD1 (interferon related developmental regulator 1)
- RBFOX2 (RNA binding fox-1 homolog 2)
- RRBP1 (ribosome binding protein 1)
- CLSTN1 (calsyntenin 1)
- USP9X (ubiquitin specific peptidase 9 X-linked)
- BMP1 (bone morphogenetic protein 1)
- COL11A1 (collagen type XI alpha 1 chain)
- TERF2IP (TERF2 interacting protein)
- RPLP2 (ribosomal protein lateral stalk subunit P2)
- ACVR1 (activin A receptor type 1)
- PAPSS2 (3'-phosphoadenosine 5'-phosphosulfate synthase 2)
- SLC2A3 (solute carrier family 2 member 3)
- CADM1 (cell adhesion molecule 1)
- GALNT2 (polypeptide N-acetylgalactosaminyltransferase 2)
- RPL5 (ribosomal protein L5)

Decreased expression (100):
- IGFBP3 (insulin like growth factor binding protein 3)
- CXCL8 (C-X-C motif chemokine ligand 8)
- TIMP3 (TIMP metallopeptidase inhibitor 3)
- FNDC3B (fibronectin type III domain containing 3B)
- SEC31A (SEC31 homolog A, COPII component)
- VCL (vinculin)
- PHLDA1 (pleckstrin homology like domain family A member 1)
- STC1 (stanniocalcin 1)
- LOX (lysyl oxidase)
- SOD2 (superoxide dismutase 2)
- POTEF (POTE ankyrin domain family member F)
- PDIA3 (protein disulfide isomerase family A member 3)
- HMGA2 (high mobility group AT-hook 2)
- ASPH (aspartate beta-hydroxylase)
- TGFBI (transforming growth factor beta induced)
- ADM (adrenomedullin)
- ERC2 (ELKS/RAB6-interacting/CAST family member 2)
- AGAP1 (ArfGAP with GTPase domain, ankyrin repeat and PH domain 1)
- CCNI (cyclin I)
- ADAM9 (ADAM metallopeptidase domain 9)
- AKAP12 (A-kinase anchoring protein 12)
- EXT1 (exostosin glycosyltransferase 1)
- GFPT1 (glutamine--fructose-6-phosphate transaminase 1)
- GAPDH (glyceraldehyde-3-phosphate dehydrogenase)
- TNS3 (tensin 3)
- RTN4 (reticulon 4)
- TPM1 (tropomyosin 1)
- ZSWIM6 (zinc finger SWIM-type containing 6)
- PTGS2 (prostaglandin-endoperoxide synthase 2)
- B2M (beta-2-microglobulin)
- CDK6 (cyclin dependent kinase 6)
- CLIC4 (CLIC family member 4)
- TRIP12 (thyroid hormone receptor interactor 12)
- HNRNPA2B1 (heterogeneous nuclear ribonucleoprotein A2/B1)
- SEMA5A (semaphorin 5A)
- SDC4 (syndecan 4)
- PDLIM5 (PDZ and LIM domain 5)
- NFAT5 (nuclear factor of activated T cells 5)
- ECE1 (endothelin converting enzyme 1)
- TFPI2 (tissue factor pathway inhibitor 2)
- UBE2D3 (ubiquitin conjugating enzyme E2 D3)
- IQGAP1 (IQ motif containing GTPase activating protein 1)
- CRIM1 (cysteine rich transmembrane BMP regulator 1)
- GLS2 (glutaminase 2)
- RAP1B (RAP1B, member of RAS oncogene family)
- MAP4K4 (mitogen-activated protein kinase kinase kinase kinase 4)
- AHNAK (AHNAK nucleoprotein)
- CBX3 (chromobox 3)
- ROBO1 (roundabout guidance receptor 1)
- ANKRD12 (ankyrin repeat domain 12)
- PNRC1 (proline rich nuclear receptor coactivator 1)
- MON2 (MON2 regulator of endosome-to-Golgi trafficking)
- CTNNA1 (catenin alpha 1)
- IL6ST (interleukin 6 cytokine family signal transducer)
- SPDYA (speedy/RINGO cell cycle regulator family member A)
- TXNRD1 (thioredoxin reductase 1)
- DYNC1I2 (dynein cytoplasmic 1 intermediate chain 2)
- HSP90B1 (heat shock protein 90 beta family member 1)
- ESYT2 (extended synaptotagmin 2)
- F3 (coagulation factor III, tissue factor)
- TPM4 (tropomyosin 4)
- LRIF1 (ligand dependent nuclear receptor interacting factor 1)
- ALCAM (activated leukocyte cell adhesion molecule)
- COPB1 (coat protein complex I subunit beta 1)
- SPAG9 (sperm associated antigen 9)
- DDX60 (DExD/H-box helicase 60)
- HP1BP3 (heterochromatin protein 1 binding protein 3)
- TMEM158 (transmembrane protein 158)
- TM9SF3 (transmembrane 9 superfamily member 3)
- S100A10 (S100 calcium binding protein A10)
- CYP1B1 (cytochrome P450 family 1 subfamily B member 1)
- RPL19 (ribosomal protein L19)
- MARCKS (myristoylated alanine rich protein kinase C substrate)
- PI3 (peptidase inhibitor 3)
- NABP1 (nucleic acid binding protein 1)
- RHOA (ras homolog family member A)
- HIBADH (3-hydroxyisobutyrate dehydrogenase)
- KYNU (kynureninase)
- ANKRD17 (ankyrin repeat domain 17)
- STRN3 (striatin 3)
- GLIS3 (GLIS family zinc finger 3)
- VIM (vimentin)
- CPEB4 (cytoplasmic polyadenylation element binding protein 4)
- MKLN1 (muskelin 1)
- RPS16 (ribosomal protein S16)
- DMTF1 (cyclin D binding myb like transcription factor 1)
- SRP54 (signal recognition particle 54)
- TMOD3 (tropomodulin 3)
- PAG1 (phosphoprotein membrane anchor with glycosphingolipid microdomains 1)
- EGFR (epidermal growth factor receptor)
- MYCBP2 (MYC binding protein 2)
- ASAP1 (ArfGAP with SH3 domain, ankyrin repeat and PH domain 1)
- CCNK (cyclin K)
- PDE4D (phosphodiesterase 4D)
- RBPJ (recombination signal binding protein for immunoglobulin kappa J region)
- TMEM87A (transmembrane protein 87A)
- ARHGEF12 (Rho guanine nucleotide exchange factor 12)
- TFG (trafficking from ER to golgi regulator)
- MBNL1 (muscleblind like splicing regulator 1)
- GCC2 (GRIP and coiled-coil domain containing 2)
